Set: PDGF_PTP1B_KO vs wt_MEF (Mouse) [18515860]
Species: Mus musculus (genes given as human orthologs)
Database: Harmonizome dataset SILAC Phosphoproteomics Signatures of Differentially Phosphorylated Proteins for Gene Perturbations
Study: PMID:18515860
Set type: gene perturbation
Association: protein-gene associations by differential phosphorylation of protein following genetic perturbation of cells
Measurement: protein phosphorylation by SILAC

Increased phosphorylation (63):
ABI1, ANKS1A, ARHGAP12, ARHGAP35, CBL, CTNND1, CTTN, DCBLD2, DENND2A, DENND2B, DOK1, EGFR, EPHA4, EPHB3, EPHB4, ERBB2, FER, FGFR1, FYN, GAB2, GIT2, GSK3B, INPPL1, ITSN2, KIRREL1,
LAPTM4A, LDLR, LPP, MAPK1, MAPK14, MAPK7, MEGF10, NCK2, NECTIN2, NEDD9, OPHN1, PARD3, PDGFRB, PEAK1, PIK3CA, PIK3R1, PIK3R2, PLCG1, PRAG1, PRKCD, PTK2, PTPN11, PXN, RAB1A, RASA1,
SH3PXD2A, SHC1, SPRED2, SPRY1, TGFB1I1, TJP1, TJP2, TNK2, TNS1, TNS3, UBA1, VAV3, ZDHHC8

Decreased phosphorylation (6):
PDGFA EFNB2 TNS2 AXL EPHB2 GAB1
